Organism: Homo sapiens
Source: Harmonizome dataset Tahoe Therapeutics Tahoe 100M Perturbation Atlas
Set type: drug perturbation
Association: gene-drug perturbation associations by differential expression of gene following drug perturbation
Measurement: gene expression by RNA-seq

Increased expression (100):
GAPDH RPS6 FTH1 RPS2 MUC6 AREG RPS12 EIF1 TXNIP RPS19 FTL RPS8 PTMA RNF145 MT2A GOLGA4 RPS3 RPL36 EEF1A1 RPL37A EEF2 RPL17-C18orf32 RPL26 FAM13A RBM39
EREG RPS27 NDRG1 KMT2E RPL12 GDF15 ATF4 ERRFI1 RPL18 RPL34 RPLP2 RPL21 RACK1 PABPC1 RPL4 NPM1 PCBP2 S100P PRRC2C HSP90AB1 RPL9 BRD2 DDIT4 EEF1G BRD4
PGAM4 RPS17 TRA2A MKNK2 RPLP1 PNN RPL5 ISG15 ATP2B1 BHLHE40 PPP1R15A RPS29 RPL11 VIM VEGFA MUC5B TMF1 RPS16 WAC RPS23 PNISR CTNNB1 RPL32 RPL28 RPL13A
ATF3 NUP58 LOC102724023 PHLDA1 MT1X SRRM1 PSAT1 BAZ2A RPS14 RPL37 RSRC2 RPL10A SRP54 NR4A1 HSPA8 MUC13 RPS25 BNIP3 RPL31 EIF4H HERPUD1 B2M TMA7 UBE2B UQCRB

Decreased expression (100):
NPSR1, NALF1, ATP1B1, GMDS, CEMIP, FAT1, ALCAM, ITGA6, GRIN2B, AGAP1, PTPRK, GPHN, GREB1L, ANXA2, CD55, ANTXR2, SLC12A2, AHNAK, KRT18, SLC7A11, BCAT1, PDE4D, CADPS, PPARG, FLNB,
TPM4, FHIT, HSP90AA1, SLC35F3, LRBA, RNF217, ACTN4, SMYD3, CDC42BPA, KRT8, PATJ, PIGR, LPP, EHBP1, SAMD5, SLCO1B3, IMMP2L, PSD3, NFIA, MAML3, NRXN3, BIRC6, APBB2, CCSER1, ITPR2,
HSP90B1, RAD51B, ARHGAP32, MAML2, FRMD5, MECOM, HSPD1, VCL, MSI2, HNRNPA2B1, CANX, PGK1, CCND1, PTPRR, FUT8, CALB1, CD46, SH3D19, DLGAP1, PRSS3, LDHA, BAZ2B, PRELID2, DIAPH2, HNRNPU,
EPCAM, PITPNC1, FERMT1, DLG1, BCKDHB, POTEF, CASK, ANK3, ZBTB20, FOXP1, ARHGAP5, LRCH1, TBC1D5, SPTBN1, ONECUT3, SCD, GCC2, SERINC5, ARHGAP6, ASPH, DENND1A, EXOC4, NAALADL2, MYO1E, MYOF

Set: Erythromycin_LS 180
Erythromycin perturbation in LS 180 cell line (Tahoe Therapeutics)
